Organism: Homo sapiens
Source: Enrichr library LINCS L1000 Chem Pert
Set type: genes differentially expressed after treatment with a drug or compound
Resource: https://clue.io/

Up-regulated or higher (9):
- BUB1 (BUB1 mitotic checkpoint serine/threonine kinase)
- CDC42BPA (CDC42 binding protein kinase alpha)
- CDKN2A (cyclin dependent kinase inhibitor 2A)
- CRYGC (crystallin gamma C)
- DSG2 (desmoglein 2)
- GNL3L (G protein nucleolar 3 like)
- NOTCH1 (notch receptor 1)
- VPS26C (VPS26 endosomal protein sorting factor C)
- ZWINT (ZW10 interacting kinetochore protein)

Down-regulated or lower (17):
- ZSCAN16 (zinc finger and SCAN domain containing 16)
- EHBP1 (EH domain binding protein 1)
- KCNK5 (potassium two pore domain channel subfamily K member 5)
- ZNHIT2 (zinc finger HIT-type containing 2)
- ATP5PF (ATP synthase peripheral stalk subunit F6)
- YIPF1 (Yip1 domain family member 1)
- IER3IP1 (immediate early response 3 interacting protein 1)
- ZNHIT6 (zinc finger HIT-type containing 6)
- ZNF783 (zinc finger protein 783)
- ZSCAN12 (zinc finger and SCAN domain containing 12)
- PSMB5 (proteasome 20S subunit beta 5)
- ACTL7A (actin like 7A)
- BDH2 (3-hydroxybutyrate dehydrogenase 2)
- KIF22 (kinesin family member 22)
- EPB41L1 (erythrocyte membrane protein band 4.1 like 1)
- HUNK (hormonally up-regulated Neu-associated kinase)
- BIRC3 (baculoviral IAP repeat containing 3)

Gene set: CPC008 VCAP 6H-ncgc00183589-01-10.0
